ZNF16
Homo sapiens, CM4AI KOLF21J CRISPRi Gene Perturbation Atlas, Harmonizome

Up-regulated genes (235):
SLFN12L, PRODH2, FCER1G, FAM151A, FYB1, PLEK, GLRA3, PECAM1, C22orf42, HORMAD2, NGEF, MILR1, C1orf87, RRAD, TIPE2, TMEM144, ZNF616, MAP4K4, WNT4, SLA2, MSLN, PEX5L, PNPLA4, ITGB2, CACNA1G,
ZXDA, SOX14, KLHL32, NCAM2, TAS2R19, UBL4B, TEX101, RHOXF2, CDIP1, LDLRAD3, ALB, GJB3, PHOSPHO1, TIMM23B, NPPA, PCSK9, OOSP3, LOXL4, SLC5A9, F13B, CLEC17A, RLF, ALG10B, ARHGAP20, DIRAS2,
VCAN, HIGD2B, SMN2, CISD3, KCNK16, IDS, CATSPER3, SLC39A4, ITIH2, ROPN1L, APOBEC3H, DDX18, HAS3, HORMAD1, C3orf80, ASB15, DNAI7, MAGEB17, PCDHA2, OR2AT4, TMPRSS4, CXCL16, SMIM23, LIPH, PCARE,
AQP7, CXCR4, MS4A15, SERPINA10, GPHN, GOLGA8Q, PPARGC1A, FAM43B, PLCB1, TEX38, LONRF2, ZNF461, LMNA, OR2D2, FGL2, CALML6, PIDD1, LOC122526780, SCRT1, THAP5, BATF2, SOCS6, DNAJB13, CCDC13, OR8A1,
MEAK7, TYRP1, TACR2, AKR1B15, PXT1, CNBD1, GCSAM, ESF1, ZNF254, KLHDC9, FLNC, DNAAF8, CALR3, ALDH1B1, GNAT3, ZNF596, VSIG8, TMPRSS11D, SKOR1, NR0B1, DNAL4, ACP7, GATA5, KCNK2, GPD1,
GPR179, OR14A2, CCDC38, BMP3, TTLL8, BAHD1, PHACTR1, GBA3, PCDHA3, FZD1, NOTO, GPR22, IL17REL, ARSF, CPA5, DPH5, ITGA8, UGT2B4, DLGAP3, DLX2, PHOSPHO2-KLHL23, TRPC7, NBPF15, SLC6A1, GYS2,
TGFB1, EDNRA, NLRP6, ZNF436, VN1R1, SLC22A6, ASAH2, SLTM, HCN2, USP11, ZFAT, PLPP7, PEAR1, FCN3, VIT, GPR55, RSPO3, TFAP2A, ITPKA, GLT6D1, ZNF638, C8orf89, UTS2R, RSPH10B, CPA2,
MYO1G, HACD4, COL22A1, AFM, ERFL, PDZRN4, VTCN1, WDR44, CALHM1, THAP7, KCNE4, TMCO2, WDR62, IRX4, CNGB1, BLTP1, SLCO3A1, KBTBD7, AGTR1, REP15, NFS1, SPAG6, MUC13, FNDC3B, ZNF703,
DYNAP, COL9A3, CCDC159, FAM76B, MZT2A, RBM24, HSPB9, TNFSF9, MGAT4D, SLC9A3, RGS21, SMIM3, CMAS, CPLX3, SSTR3, CXorf58, CXCL17, PCDHGB7, ACP2, PADI6, ZNF512, RPEL1, TRIML2, SPINK14, MAP3K19,
MAP1S, SLC34A3, CDK5R2, SEPTIN12, VWDE, TROAP, IHO1, SPEF1, CA9, SLC4A1
